LJP005 A375 24H-PF-431396-10
Homo sapiens, Enrichr library LINCS L1000 Chem Pert

Set type: genes differentially expressed after treatment with a drug or compound
Resource: https://clue.io/

Up-regulated or higher (133):
ACKR3, ADAMTS1, ANGPTL2, AQP1, ASPN, ASS1, ATF3, BTG2, C3, CALD1, CCL20, CCL4, CCL5, CCL8, CD163, CD1E, CD86, CDC42BPA, CFB, CFD, CHI3L1, CILP, COL4A5, COLEC12, CPE,
CTSS, CX3CR1, CXCL10, CYBB, DPT, DSE, ECHDC2, EGR1, ENPP2, EOGT, EPAS1, EPHX1, ERBB4, ESR1, FBLN1, FCER1G, FGL2, FUT1, GLUL, GNA15, GPRASP1, GPX3, H1-2, H2AC6, H2BC21,
H2BC5, H2BC8, HDAC9, HLA-DQA1, HLA-DQB1, ID2, IFITM1, IGF1, IL10RA, IL6, IL7R, IRF6, ITM2A, JAG2, KCNJ2, LOX, LYN, LYZ, MAFB, MATN2, MFAP5, MME, MMP9, MT1E, MT1F,
MT1M, MT1X, MTSS1, MXRA5, NDRG1, NMU, NXN, OLR1, OSR2, PALLD, PDGFRL, PDZD2, PLPPR4, PMAIP1, PPL, PSTPIP2, PTGS1, PTN, PTPRC, RARRES2, RETREG1, RGCC, RGS10, RGS16, RIOK3,
RUNX1T1, S100A8, SAMSN1, SCGB2A1, SCNN1A, SDC2, SELENOP, SERPINA1, SERPINF1, SFRP4, SLC25A36, SOCS1, SOX17, SPARCL1, SPINT1, SQOR, SSPN, SUSD4, TMT1A, TRD, TRDV3, TRIM22, TSPAN7, TUFT1, TUSC3,
TWIST1, TXNIP, TYROBP, UCP2, VEGFA, VTCN1, ZNF423, ZNF91

Down-regulated or lower (38):
- ADGRG6 (adhesion G protein-coupled receptor G6)
- ALCAM (activated leukocyte cell adhesion molecule)
- CCNA2 (cyclin A2)
- CDC20 (cell division cycle 20)
- CDC25B (cell division cycle 25B)
- CDH2 (cadherin 2)
- CLTA (clathrin light chain A)
- DKK1 (dickkopf Wnt signaling pathway inhibitor 1)
- EDNRB (endothelin receptor type B)
- EIF4E (eukaryotic translation initiation factor 4E)
- GALE (UDP-galactose-4-epimerase)
- IL13RA2 (interleukin 13 receptor subunit alpha 2)
- ITGA6 (integrin subunit alpha 6)
- KEAP1 (kelch like ECH associated protein 1)
- MALL (mal, T cell differentiation protein like)
- MELK (maternal embryonic leucine zipper kinase)
- MET (MET proto-oncogene, receptor tyrosine kinase)
- MIA (MIA SH3 domain containing)
- PLAT (plasminogen activator, tissue type)
- POLE2 (DNA polymerase epsilon 2, accessory subunit)
- PPP3CA (protein phosphatase 3 catalytic subunit alpha)
- PRSS23 (serine protease 23)
- RRM2 (ribonucleotide reductase regulatory subunit M2)
- S100P (S100 calcium binding protein P)
- SERPINE2 (serpin family E member 2)
- SMC4 (structural maintenance of chromosomes 4)
- SPARC (secreted protein acidic and cysteine rich)
- TCF7L2 (transcription factor 7 like 2)
- TCN1 (transcobalamin 1)
- TM4SF1 (transmembrane 4 L six family member 1)
- TNFRSF1A (TNF receptor superfamily member 1A)
- TOP2A (DNA topoisomerase II alpha)
- TRIP6 (thyroid hormone receptor interactor 6)
- TSPAN8 (tetraspanin 8)
- TUBB3 (tubulin beta 3 class III)
- TUBB4B (tubulin beta 4B class IVb)
- UBE2C (ubiquitin conjugating enzyme E2 C)
- UBE2S (ubiquitin conjugating enzyme E2 S)
